KIZ
Homo sapiens, CM4AI KOLF21J CRISPRi Gene Perturbation Atlas, Harmonizome

Up-regulated genes (235):
ABCA10, ACER1, ADAT2, AGK, AGO3, AKNAD1, AKR1B15, AMH, ANGPTL6, AQP7, ARL14EPL, ARRB2, ARSG, ASCL5, ASMTL, ATOH7, AZU1, BMF, BMP8B, BRINP2, BSX, C10orf53, C2orf69, C7orf57, C9,
CAP1, CASS4, CCDC152, CCDC169, CD19, CD300LG, CD8A, CDH10, CDK9, CEL, CFAP61, CHST5, CIMIP2C, CIMIP4, CIROZ, CLEC1A, COL17A1, COL20A1, COLEC10, COMT, CXCR6, DDX47, DMRTB1, DNAAF19, DUOX2,
DUSP15, EIF3K, EPB42, ERBB2, ERMN, ETV7, EVPLL, FAABTP, FABP9, FAM43A, FBXO42, FGF18, FGF2, FGF7, FOXP2, FUT5, GALNT7, GCFC2, GDF7, GFER, GH2, GJA9, GLYAT, GLYATL1B, GNGT2,
GNLY, GOLGA1, GOLM2, GPR50, GRIA1, GRP, H2AC8, HCST, HES3, HES7, HHEX, HS3ST6, HUS1B, IDUA, IL6, IRX4, ITGA8, ITGAM, KCNJ1, KCNK6, KIF12, KL, KLF1, KLHL35, KMO,
LHX6, LIMS3, LMOD1, LRP8, LRRC55, LRRN4, LYL1, MAEL, MAG, MEP1B, MIP, MMP28, MOS, MRPL52, MUC5B, MYH9, NDUFB4, NDUFB6, NKAPL, NKX2-8, NMBR, NOTCH2NLB, NPFF, NPIPA6, NPIPB8,
NPIPB9, NPPC, NSMCE2, NWD2, NXPE2, NXPH4, OLAH, OR10AG1, OR3A3, OR52E5, OR56A3, OR7D2, P2RX6, P2RY2, PAK4, PBOV1, PCDH19, PDE6A, PDIA2, PEX14, PIGQ, PIRT, PITX3, PKDCC, PKP1,
PLB1, PLCG2, PNLIPRP3, PODN, POU4F1, PRR22, PRSS33, PSD2, RASGRF1, RB1, RBM24, RERG, RIPK4, RMND5B, RORA, RPS6KB2, RSPH10B2, RXFP2, SAXO5, SCAMP1, SCGB3A2, SCN2B, SELL, SERPINB5, SETD9,
SIGLEC11, SIGLEC9, SLC22A9, SLC28A3, SLC36A2, SLC46A1, SLC6A3, SMIM41, SMIM5, SOCS5, SPINK1, SUN3, TARM1, TAT, TBX15, TDRD10, TECRL, TEX19, TGM7, THEM5, TLE6, TMEM273, TMPRSS12, TMPRSS6, TNFSF9,
TOMM70, TPTE, TRIM11, TRIM15, TRIM17, TRIM61, TRIM74, TRIR, TRPM1, TRPM8, TSKS, TTLL8, TULP1, UCP3, UFSP2, UGT1A8, UGT2B7, UMOD, UNG, VCX3A, VIP, VSIR, VWA3A, XCR1, ZBBX,
ZDHHC3, ZFP92, ZGLP1, ZNF221, ZNF419, ZNF436, ZNF468, ZNF503, ZNF534, ZNF556
